Organism: Homo sapiens
Source: Harmonizome dataset NIBR DRUG-seq U2OS MoA Box Gene Expression Profiles
Set type: drug perturbation
Association: gene-drug perturbation associations by differential expression of gene following drug perturbation
Measurement: gene expression by RNA-seq

Increased expression (10):
- EIF4EBP1 (eukaryotic translation initiation factor 4E binding protein 1)
- PHGDH (phosphoglycerate dehydrogenase)
- RPS18 (ribosomal protein S18)
- SLC1A5 (solute carrier family 1 member 5)
- SLC3A2 (solute carrier family 3 member 2)
- RPLP1 (ribosomal protein lateral stalk subunit P1)
- LSM7 (LSM7 homolog, U6 small nuclear RNA and mRNA degradation associated)
- DDIT4 (DNA damage inducible transcript 4)
- UPP1 (uridine phosphorylase 1)
- CD300A (CD300a molecule)

Gene set: AE-62-QI94_10uM
Dose=10uM, Zankiren, Renin Inhibitors targeting REN (Novartis, 3086652)
Link: https://pubchem.ncbi.nlm.nih.gov/compound/3086652
